Experiment: PAX5 OE HUMAN GSE44244 CREEDSID GENE 574 DOWN
Species: Homo sapiens
Database: ChEA3 benchmark signatures
Content: genes that go down after a single transcription factor is knocked out, knocked down or overexpressed (GEO study)

Genes (40):
EIF2A, PTPRR, PTPRB, SCARNA1, EFNA4, MANEAL, PCBD1, KCNMB2, PFKFB4, RNU5D-1, ACAT2, LINC00917, ARMCX4, GBE1, PCYT2, MRPL58, THRB, FGF11, CD244, TMEM223, INSIG2, HSD3B7, H4C3, DHRS4, DDX41,
KLRF1, SPATA20, RIMKLA, IL5, PPP2R5B, PIGU, PRKCQ, RPL23P8, ABRACL, BCKDHA, NDUFAB1, PAM, ANKRD19P, BCCIP, ADGRL2
